BRD-A19500257_geldanamycin_LNCAP_24_h_0.37_um
Homo sapiens, Harmonizome dataset LINCS L1000 CMAP Signatures of Differentially Expressed Genes for Small Molecules

Set type: small molecule perturbation
Association: gene-small molecule associations by differential expression of gene following small molecule perturbation
Measurement: gene expression by L1000 assay

Increased expression (101):
- 1060P11.3
- ACAT1 (acetyl-CoA acetyltransferase 1)
- ACTA2 (actin alpha 2, smooth muscle)
- ADGRF5 (adhesion G protein-coupled receptor F5)
- ADH1B (alcohol dehydrogenase 1B (class I), beta polypeptide)
- ALDOB (aldolase, fructose-bisphosphate B)
- AMIGO2 (adhesion molecule with Ig like domain 2)
- ANPEP (alanyl aminopeptidase, membrane)
- AREG (amphiregulin)
- ARID5B (AT-rich interaction domain 5B)
- ATP1B1 (ATPase Na+/K+ transporting subunit beta 1)
- ATRX (ATRX chromatin remodeler)
- BAG2 (BAG cochaperone 2)
- BEX4 (brain expressed X-linked 4)
- CAB39 (calcium binding protein 39)
- CADM1 (cell adhesion molecule 1)
- CAMK2N1 (calcium/calmodulin dependent protein kinase II inhibitor 1)
- CCL18 (C-C motif chemokine ligand 18)
- CCN5 (cellular communication network factor 5)
- CCNG1 (cyclin G1)
- CDKN1A (cyclin dependent kinase inhibitor 1A)
- CEACAM6 (CEA cell adhesion molecule 6)
- CERS2 (ceramide synthase 2)
- CLEC3B (C-type lectin domain family 3 member B)
- COL4A5 (collagen type IV alpha 5 chain)
- CPM (carboxypeptidase M)
- CTSC (cathepsin C)
- DEFB1 (defensin beta 1)
- DNASE1L1 (deoxyribonuclease 1 like 1)
- E2F2 (E2F transcription factor 2)
- EFNB2 (ephrin B2)
- EIF2S3 (eukaryotic translation initiation factor 2 subunit gamma)
- FAM13A (family with sequence similarity 13 member A)
- FILIP1L (filamin A interacting protein 1 like)
- FKBP1B (FKBP prolyl isomerase 1B)
- G0S2 (G0/G1 switch 2)
- GAS6 (growth arrest specific 6)
- GLUL (glutamate-ammonia ligase)
- GRB10 (growth factor receptor bound protein 10)
- GSTM3 (glutathione S-transferase mu 3)
- H1-2 (H1.2 linker histone, cluster member)
- H2BC21 (H2B clustered histone 21)
- H2BC4 (H2B clustered histone 4)
- HECA (HECA ribonucleoprotein granule regulator)
- HES1 (hes family bHLH transcription factor 1)
- HSPA2 (heat shock protein family A (Hsp70) member 2)
- HSPA8 (heat shock protein family A (Hsp70) member 8)
- HSPB1 (heat shock protein family B (small) member 1)
- HTRA1 (HtrA serine peptidase 1)
- IDS (iduronate 2-sulfatase)
- IFI27 (interferon alpha inducible protein 27)
- IGFBP2 (insulin like growth factor binding protein 2)
- IGFBP7 (insulin like growth factor binding protein 7)
- IL1R1 (interleukin 1 receptor type 1)
- KDM5B (lysine demethylase 5B)
- LAPTM4B (lysosomal protein transmembrane 4 beta)
- LGALS8 (galectin 8)
- LOC100272216
- MAOA (monoamine oxidase A)
- MARCHF8 (membrane associated ring-CH-type finger 8)
- MCOLN1 (mucolipin TRP cation channel 1)
- MECOM (MDS1 and EVI1 complex locus)
- MYL9 (myosin light chain 9)
- MYO6 (myosin VI)
- NRIP1 (nuclear receptor interacting protein 1)
- NUDT9 (nudix hydrolase 9)
- PIK3R1 (phosphoinositide-3-kinase regulatory subunit 1)
- PIK3R3 (phosphoinositide-3-kinase regulatory subunit 3)
- PLPP1 (phospholipid phosphatase 1)
- POLR1D (RNA polymerase I and III subunit D)
- PPP1R3C (protein phosphatase 1 regulatory subunit 3C)
- QPRT (quinolinate phosphoribosyltransferase)
- RAB38 (RAB38, member RAS oncogene family)
- RNASE1 (ribonuclease A family member 1, pancreatic)
- RRAGD (Ras related GTP binding D)
- RYBP (RING1 and YY1 binding protein)
- SAT1 (spermidine/spermine N1-acetyltransferase 1)
- SC5D (sterol-C5-desaturase)
- SCPEP1 (serine carboxypeptidase 1)
- SDC2 (syndecan 2)
- SDC4 (syndecan 4)
- SELENBP1 (selenium binding protein 1)
- SELENOP (selenoprotein P)
- SEMA3C (semaphorin 3C)
- SESN1 (sestrin 1)
- SKP1 (S-phase kinase associated protein 1)
- SLC3A1 (solute carrier family 3 member 1)
- SLC6A14 (solute carrier family 6 member 14)
- SLC6A8 (solute carrier family 6 member 8)
- SMPDL3A (sphingomyelin phosphodiesterase acid like 3A)
- SMURF2 (SMAD specific E3 ubiquitin protein ligase 2)
- SPEN (spen family transcriptional repressor)
- SSBP2 (single stranded DNA binding protein 2)
- STAB1 (stabilin 1)
- TSC22D1 (TSC22 domain family member 1)
- TSPYL5 (TSPY like 5)
- TUBA1A (tubulin alpha 1a)
- UBB (ubiquitin B)
- WLS (Wnt ligand secretion mediator)
- ZNF331 (zinc finger protein 331)
- ZNF91 (zinc finger protein 91)

Decreased expression (150):
- DSCC1 (DNA replication and sister chromatid cohesion 1)
- NELL2 (neural EGFL like 2)
- IGL (immunoglobulin lambda locus)
- NEK2 (NIMA related kinase 2)
- ZWINT (ZW10 interacting kinetochore protein)
- LAMP5 (lysosome associated membrane protein 5)
- CDK1 (cyclin dependent kinase 1)
- LMNB1 (lamin B1)
- RFC5 (replication factor C subunit 5)
- MYBL2 (MYB proto-oncogene like 2)
- LIG1 (DNA ligase 1)
- ATAD2 (ATPase family AAA domain containing 2)
- TIPIN (TIMELESS interacting protein)
- SCGB1D2 (secretoglobin family 1D member 2)
- TEAD4 (TEA domain transcription factor 4)
- MCM4 (minichromosome maintenance complex component 4)
- MCM6 (minichromosome maintenance complex component 6)
- NEMP1 (nuclear envelope integral membrane protein 1)
- BIRC5 (baculoviral IAP repeat containing 5)
- CENPE (centromere protein E)
- YKT6 (YKT6 vesicular SNARE protein)
- HMGB2 (high mobility group box 2)
- TSPAN13 (tetraspanin 13)
- MCM10 (minichromosome maintenance 10 replication initiation factor)
- KIF11 (kinesin family member 11)
- NEIL3 (nei like DNA glycosylase 3)
- TACC3 (transforming acidic coiled-coil containing protein 3)
- FANCG (FA complementation group G)
- ZBTB18 (zinc finger and BTB domain containing 18)
- FEN1 (flap structure-specific endonuclease 1)
- CENPF (centromere protein F)
- CDCA8 (cell division cycle associated 8)
- GTSE1 (G2 and S-phase expressed 1)
- S100P (S100 calcium binding protein P)
- CCNA2 (cyclin A2)
- NRN1 (neuritin 1)
- MCM3 (minichromosome maintenance complex component 3)
- FBXO5 (F-box protein 5)
- RAD51 (RAD51 recombinase)
- SMC2 (structural maintenance of chromosomes 2)
- GINS2 (GINS complex subunit 2)
- HAL (histidine ammonia-lyase)
- UBE2S (ubiquitin conjugating enzyme E2 S)
- KIF4A (kinesin family member 4A)
- CENPA (centromere protein A)
- MAD2L1 (mitotic arrest deficient 2 like 1)
- BACE2 (beta-secretase 2)
- ASF1B (anti-silencing function 1B histone chaperone)
- TFF1 (trefoil factor 1)
- RFC2 (replication factor C subunit 2)
- DACH1 (dachshund family transcription factor 1)
- SUV39H1 (SUV39H1 histone lysine methyltransferase)
- NCAPH (non-SMC condensin I complex subunit H)
- RRM1 (ribonucleotide reductase catalytic subunit M1)
- SPP1 (secreted phosphoprotein 1)
- STMN1 (stathmin 1)
- RRM2 (ribonucleotide reductase regulatory subunit M2)
- MCM5 (minichromosome maintenance complex component 5)
- NCAPG (non-SMC condensin I complex subunit G)
- CEP55 (centrosomal protein 55)
- RNASEH2A (ribonuclease H2 subunit A)
- ECT2 (epithelial cell transforming 2)
- CDC45 (cell division cycle 45)
- MELK (maternal embryonic leucine zipper kinase)
- HMMR (hyaluronan mediated motility receptor)
- FANCI (FA complementation group I)
- PRC1 (protein regulator of cytokinesis 1)
- TBC1D31 (TBC1 domain family member 31)
- CXCL8 (C-X-C motif chemokine ligand 8)
- BRCA1 (BRCA1 DNA repair associated)
- SLC7A11 (solute carrier family 7 member 11)
- KIF18A (kinesin family member 18A)
- EZH2 (enhancer of zeste 2 polycomb repressive complex 2 subunit)
- KIF18B (kinesin family member 18B)
- CIT (citron rho-interacting serine/threonine kinase)
- DHFR (dihydrofolate reductase)
- CCNB2 (cyclin B2)
- KIF15 (kinesin family member 15)
- FABP7 (fatty acid binding protein 7)
- IGF1R (insulin like growth factor 1 receptor)
- SHCBP1 (SHC binding and spindle associated 1)
- RACGAP1 (Rac GTPase activating protein 1)
- SRGN (serglycin)
- PBK (PDZ binding kinase)
- AURKB (aurora kinase B)
- SLC1A4 (solute carrier family 1 member 4)
- TOP2A (DNA topoisomerase II alpha)
- NEFL (neurofilament light chain)
- NUSAP1 (nucleolar and spindle associated protein 1)
- CDT1 (chromatin licensing and DNA replication factor 1)
- KRT15 (keratin 15)
- CX3CR1 (C-X3-C motif chemokine receptor 1)
- CDC20 (cell division cycle 20)
- RAD51AP1 (RAD51 associated protein 1)
- NCAPG2 (non-SMC condensin II complex subunit G2)
- CENPU (centromere protein U)
- SPC25 (SPC25 component of NDC80 kinetochore complex)
- RMI1 (RecQ mediated genome instability 1)
- DBF4 (DBF4-CDC7 kinase regulatory subunit)
- KIF20A (kinesin family member 20A)
- IRS2 (insulin receptor substrate 2)
- PCLAF (PCNA clamp associated factor)
- FOXM1 (forkhead box M1)
- TK1 (thymidine kinase 1)
- CDCA4 (cell division cycle associated 4)
- CDKN3 (cyclin dependent kinase inhibitor 3)
- RFC3 (replication factor C subunit 3)
- TMPO (thymopoietin)
- PRIM1 (DNA primase subunit 1)
- C3 (complement C3)
- PCNA (proliferating cell nuclear antigen)
- CDC6 (cell division cycle 6)
- MCM2 (minichromosome maintenance complex component 2)
- TPX2 (TPX2 microtubule nucleation factor)
- MSH2 (mutS homolog 2)
- SNAP25 (synaptosome associated protein 25)
- MKI67 (marker of proliferation Ki-67)
- RFC4 (replication factor C subunit 4)
- POLE2 (DNA polymerase epsilon 2, accessory subunit)
- PARP2 (poly(ADP-ribose) polymerase 2)
- DTL (denticleless E3 ubiquitin protein ligase adapter)
- KIF22 (kinesin family member 22)
- TYMS (thymidylate synthetase)
- LTF (lactotransferrin)
- LRP4 (LDL receptor related protein 4)
- APOBEC3B (apolipoprotein B mRNA editing enzyme catalytic subunit 3B)
- NDC80 (NDC80 kinetochore complex component)
- DLGAP5 (DLG associated protein 5)
- TNFAIP6 (TNF alpha induced protein 6)
- GINS1 (GINS complex subunit 1)
- TIMELESS (timeless circadian regulator)
- CDCA3 (cell division cycle associated 3)
- BUB1 (BUB1 mitotic checkpoint serine/threonine kinase)
- ASPM (assembly factor for spindle microtubules)
- VRK1 (VRK serine/threonine kinase 1)
- IFI44L (interferon induced protein 44 like)
- H2AX (H2A.X variant histone)
- DCK (deoxycytidine kinase)
- MCM7 (minichromosome maintenance complex component 7)
- MMP7 (matrix metallopeptidase 7)
- EXO1 (exonuclease 1)
- KIF23 (kinesin family member 23)
- CDC25A (cell division cycle 25A)
- OIP5 (Opa interacting protein 5)
- PLK1 (polo like kinase 1)
- SCGB2A2 (secretoglobin family 2A member 2)
- CDK2 (cyclin dependent kinase 2)
- NLRP2 (NLR family pyrin domain containing 2)
- VSNL1 (visinin like 1)
- SMC4 (structural maintenance of chromosomes 4)
